DT-061_HepG2/C3A
Homo sapiens, Harmonizome dataset Tahoe Therapeutics Tahoe 100M Perturbation Atlas

DT-061 perturbation in HepG2/C3A cell line (Tahoe Therapeutics)

Set type: drug perturbation
Association: gene-drug perturbation associations by differential expression of gene following drug perturbation
Measurement: gene expression by RNA-seq

Increased expression (100):
- ERRFI1 (ERBB receptor feedback inhibitor 1)
- AKAP12 (A-kinase anchoring protein 12)
- ITGA2 (integrin subunit alpha 2)
- SVIL (supervillin)
- HSP90AB1 (heat shock protein 90 alpha family class B member 1)
- PLCB1 (phospholipase C beta 1)
- IGFBP1 (insulin like growth factor binding protein 1)
- GAPDH (glyceraldehyde-3-phosphate dehydrogenase)
- SAMD4A (sterile alpha motif domain containing 4A)
- GBE1 (1,4-alpha-glucan branching enzyme 1)
- DSPP (dentin sialophosphoprotein)
- CCL20 (C-C motif chemokine ligand 20)
- HIVEP2 (HIVEP zinc finger 2)
- DCBLD2 (discoidin, CUB and LCCL domain containing 2)
- FAM107B (family with sequence similarity 107 member B)
- ENO1 (enolase 1)
- HSP90B1 (heat shock protein 90 beta family member 1)
- TIMP1 (TIMP metallopeptidase inhibitor 1)
- IGF2BP2 (insulin like growth factor 2 mRNA binding protein 2)
- PLOD2 (procollagen-lysine,2-oxoglutarate 5-dioxygenase 2)
- AGAP1 (ArfGAP with GTPase domain, ankyrin repeat and PH domain 1)
- RPL4 (ribosomal protein L4)
- JMJD1C (jumonji domain containing 1C)
- PAWR (pro-apoptotic WT1 regulator)
- PDLIM5 (PDZ and LIM domain 5)
- FOXP1 (forkhead box P1)
- NPM1 (nucleophosmin 1)
- KYNU (kynureninase)
- RPS8 (ribosomal protein S8)
- RPL3 (ribosomal protein L3)
- ARIH1 (ariadne RBR E3 ubiquitin protein ligase 1)
- TXNRD1 (thioredoxin reductase 1)
- SYNE1 (spectrin repeat containing nuclear envelope protein 1)
- CRY1 (cryptochrome circadian regulator 1)
- RAB1A (RAB1A, member RAS oncogene family)
- EEF1A1 (eukaryotic translation elongation factor 1 alpha 1)
- SIK3 (SIK family kinase 3)
- MBNL2 (muscleblind like splicing regulator 2)
- ERN1 (endoplasmic reticulum to nucleus signaling 1)
- APLP2 (amyloid beta precursor like protein 2)
- SMURF2 (SMAD specific E3 ubiquitin protein ligase 2)
- PSME4 (proteasome activator subunit 4)
- MACF1 (microtubule actin crosslinking factor 1)
- DSTN (destrin, actin depolymerizing factor)
- NFAT5 (nuclear factor of activated T cells 5)
- USP47 (ubiquitin specific peptidase 47)
- EXT1 (exostosin glycosyltransferase 1)
- CRIM1 (cysteine rich transmembrane BMP regulator 1)
- ABTB2 (ankyrin repeat and BTB domain containing 2)
- EIF1 (eukaryotic translation initiation factor 1)
- ITGB1 (integrin subunit beta 1)
- MT2A (metallothionein 2A)
- ASPH (aspartate beta-hydroxylase)
- FAT1 (FAT atypical cadherin 1)
- OSBPL8 (oxysterol binding protein like 8)
- NRIP1 (nuclear receptor interacting protein 1)
- STAU1 (staufen double-stranded RNA binding protein 1)
- MAP4K3 (mitogen-activated protein kinase kinase kinase kinase 3)
- MKLN1 (muskelin 1)
- UBC (ubiquitin C)
- ATP1B1 (ATPase Na+/K+ transporting subunit beta 1)
- JAK1 (Janus kinase 1)
- GRB10 (growth factor receptor bound protein 10)
- DIAPH1 (diaphanous related formin 1)
- ZFAND3 (zinc finger AN1-type containing 3)
- LPP (LIM domain containing preferred translocation partner in lipoma)
- MDM2 (MDM2 proto-oncogene)
- SERPINA1 (serpin family A member 1)
- ITGAV (integrin subunit alpha V)
- HSPD1 (heat shock protein family D (Hsp60) member 1)
- CTNNAL1 (catenin alpha like 1)
- TNFRSF21 (TNF receptor superfamily member 21)
- HSPA9 (heat shock protein family A (Hsp70) member 9)
- AHSG (alpha 2-HS glycoprotein)
- ZEB1 (zinc finger E-box binding homeobox 1)
- RPS6 (ribosomal protein S6)
- GOLGA4 (golgin A4)
- SSR1 (signal sequence receptor subunit 1)
- LRRTM4 (leucine rich repeat transmembrane neuronal 4)
- LMO7 (LIM domain 7)
- RTN4 (reticulon 4)
- WAC (WW domain containing adaptor with coiled-coil)
- PEAK1 (pseudopodium enriched atypical kinase 1)
- KIF1B (kinesin family member 1B)
- ATP2B1 (ATPase plasma membrane Ca2+ transporting 1)
- LIMS1 (LIM zinc finger domain containing 1)
- YME1L1 (YME1 like 1 ATPase)
- PPARD (peroxisome proliferator activated receptor delta)
- SPAG9 (sperm associated antigen 9)
- RPL5 (ribosomal protein L5)
- CLIC4 (CLIC family member 4)
- PABPC1 (poly(A) binding protein cytoplasmic 1)
- RPS12 (ribosomal protein S12)
- FAM13A (family with sequence similarity 13 member A)
- SPATS2L (spermatogenesis associated serine rich 2 like)
- P4HA1 (prolyl 4-hydroxylase subunit alpha 1)
- AFF1 (ALF transcription elongation factor 1)
- MAP2K1 (mitogen-activated protein kinase kinase 1)
- TOP1 (DNA topoisomerase I)
- GCLC (glutamate-cysteine ligase catalytic subunit)

Decreased expression (100):
- IGF2 (insulin like growth factor 2)
- FN1 (fibronectin 1)
- SERPINE1 (serpin family E member 1)
- SERPINA3 (serpin family A member 3)
- LRMDA (leucine rich melanocyte differentiation associated)
- NPAS2 (neuronal PAS domain protein 2)
- C3 (complement C3)
- RNF213 (ring finger protein 213)
- GPC6 (glypican 6)
- APOA2 (apolipoprotein A2)
- EML4 (EMAP like 4)
- CP (ceruloplasmin)
- NKD1 (NKD inhibitor of Wnt signaling pathway 1)
- SLC38A2 (solute carrier family 38 member 2)
- MAML2 (mastermind like transcriptional coactivator 2)
- SCD (stearoyl-CoA desaturase)
- GNAS (GNAS complex locus)
- ITPR2 (inositol 1,4,5-trisphosphate receptor type 2)
- CAMK2N1 (calcium/calmodulin dependent protein kinase II inhibitor 1)
- TMEM123 (transmembrane protein 123)
- PTPRM (protein tyrosine phosphatase receptor type M)
- MSI2 (musashi RNA binding protein 2)
- EGR1 (early growth response 1)
- PEG3 (paternally expressed 3)
- ACSL4 (acyl-CoA synthetase long chain family member 4)
- VPS54 (VPS54 subunit of GARP complex)
- PTCHD4 (patched domain containing 4)
- ATP1A4 (ATPase Na+/K+ transporting subunit alpha 4)
- NDRG1 (N-myc downstream regulated 1)
- RBM39 (RNA binding motif protein 39)
- UBE2D2 (ubiquitin conjugating enzyme E2 D2)
- TNFSF14 (TNF superfamily member 14)
- SOX5 (SRY-box transcription factor 5)
- ITGA1 (integrin subunit alpha 1)
- CHD6 (chromodomain helicase DNA binding protein 6)
- ATP10A (ATPase phospholipid transporting 10A (putative))
- TMEM51 (transmembrane protein 51)
- PTPRF (protein tyrosine phosphatase receptor type F)
- RPL35A (ribosomal protein L35a)
- GMDS (GDP-mannose 4,6-dehydratase)
- SCARB1 (scavenger receptor class B member 1)
- COL7A1 (collagen type VII alpha 1 chain)
- CMIP (c-Maf inducing protein)
- FOXN3 (forkhead box N3)
- PLA2G2A (phospholipase A2 group IIA)
- APOE (apolipoprotein E)
- FARP1 (FERM, ARH/RhoGEF and pleckstrin domain protein 1)
- LYZ (lysozyme)
- COL27A1 (collagen type XXVII alpha 1 chain)
- MBNL3 (muscleblind like splicing regulator 3)
- SCN9A (sodium voltage-gated channel alpha subunit 9)
- MATN3 (matrilin 3)
- ST6GAL1 (ST6 beta-galactoside alpha-2,6-sialyltransferase 1)
- CHST15 (carbohydrate sulfotransferase 15)
- WSB1 (WD repeat and SOCS box containing 1)
- CYB5R3 (cytochrome b5 reductase 3)
- SLC16A3 (solute carrier family 16 member 3)
- RIGI (RNA sensor RIG-I)
- CALD1 (caldesmon 1)
- ID2 (inhibitor of DNA binding 2)
- CST3 (cystatin C)
- NFIA (nuclear factor I A)
- A2M (alpha-2-macroglobulin)
- TMEM45B (transmembrane protein 45B)
- DHRS3 (dehydrogenase/reductase 3)
- ROCK2 (Rho associated coiled-coil containing protein kinase 2)
- ZFHX3 (zinc finger homeobox 3)
- TFPI (tissue factor pathway inhibitor)
- GPC3 (glypican 3)
- LPCAT1 (lysophosphatidylcholine acyltransferase 1)
- TTC28 (tetratricopeptide repeat domain 28)
- ABCA1 (ATP binding cassette subfamily A member 1)
- APOC1 (apolipoprotein C1)
- CTSD (cathepsin D)
- FKTN (fukutin)
- ZMYND8 (zinc finger MYND-type containing 8)
- SLC6A14 (solute carrier family 6 member 14)
- RBCK1 (RANBP2-type and C3HC4-type zinc finger containing 1)
- RAPGEF5 (Rap guanine nucleotide exchange factor 5)
- TCF25 (TCF25 ribosome quality control complex subunit)
- KIZ (kizuna centrosomal protein)
- ARHGAP12 (Rho GTPase activating protein 12)
- RRBP1 (ribosome binding protein 1)
- CXXC5 (CXXC finger protein 5)
- DNAH17 (dynein axonemal heavy chain 17)
- TPT1 (tumor protein, translationally-controlled 1)
- PEG10 (paternally expressed 10)
- NHSL1 (NHS like 1)
- TGFBI (transforming growth factor beta induced)
- MAGI2 (membrane associated guanylate kinase, WW and PDZ domain containing 2)
- MX2 (MX dynamin like GTPase 2)
- GSE1 (Gse1 coiled-coil protein)
- IQSEC1 (IQ motif and Sec7 domain ArfGEF 1)
- SLC22A23 (solute carrier family 22 member 23)
- MTUS1 (microtubule associated scaffold protein 1)
- ARID3A (AT-rich interaction domain 3A)
- NREP (neuronal regeneration related protein)
- NOL4L (nucleolar protein 4 like)
- AGXT (alanine--glyoxylate aminotransferase)
- HMGA1 (high mobility group AT-hook 1)
